CPC019 PC3 6H-BRD-K51189903-10.0
Homo sapiens, Enrichr library LINCS L1000 Chem Pert

Set type: genes differentially expressed after treatment with a drug or compound
Resource: https://clue.io/

Up-regulated or higher (16):
ADH5 ADRA1A APEH ARHGAP28 AURKA CDV3 CENPS CTRB2 DNPH1 DPF2 DPY19L2P2 ESYT1 IL16 NOP14-AS1 NOS3 PYGL

Down-regulated or lower (11):
DUSP7 ADCY9 COCH CTSE AKTIP GNB1 IL12A TBC1D16 SYNRG ERG28 ITIH4
